Organism: Homo sapiens
Source: Harmonizome dataset Tahoe Therapeutics Tahoe 100M Perturbation Atlas
Set type: drug perturbation
Association: gene-drug perturbation associations by differential expression of gene following drug perturbation
Measurement: gene expression by RNA-seq

Increased expression (100):
- IL1RAPL1 (interleukin 1 receptor accessory protein like 1)
- FLNB (filamin B)
- DPYD (dihydropyrimidine dehydrogenase)
- DOCK5 (dedicator of cytokinesis 5)
- MYOF (myoferlin)
- TIMP3 (TIMP metallopeptidase inhibitor 3)
- HSD17B2 (hydroxysteroid 17-beta dehydrogenase 2)
- ITGA6 (integrin subunit alpha 6)
- PRELID2 (PRELI domain containing 2)
- MTSS1 (MTSS I-BAR domain containing 1)
- ITGA2 (integrin subunit alpha 2)
- DDX60L (DExD/H-box 60 like)
- SULF1 (sulfatase 1)
- MSN (moesin)
- RIN2 (Ras and Rab interactor 2)
- BCL2L1 (BCL2 like 1)
- MECOM (MDS1 and EVI1 complex locus)
- GPRC5A (G protein-coupled receptor class C group 5 member A)
- HIVEP3 (HIVEP zinc finger 3)
- NRG1 (neuregulin 1)
- SLC35F3 (solute carrier family 35 member F3)
- TRIO (trio Rho guanine nucleotide exchange factor)
- MACF1 (microtubule actin crosslinking factor 1)
- MAML2 (mastermind like transcriptional coactivator 2)
- ASPH (aspartate beta-hydroxylase)
- AHNAK (AHNAK nucleoprotein)
- MYH9 (myosin heavy chain 9)
- PDE4D (phosphodiesterase 4D)
- ASAP2 (ArfGAP with SH3 domain, ankyrin repeat and PH domain 2)
- CEMIP (cell migration inducing hyaluronidase 1)
- SMYD3 (SET and MYND domain containing 3)
- ITGBL1 (integrin subunit beta like 1)
- APLP2 (amyloid beta precursor like protein 2)
- PALM2AKAP2 (PALM2 and AKAP2 fusion)
- KCNMA1 (potassium calcium-activated channel subfamily M alpha 1)
- TGM2 (transglutaminase 2)
- DST (dystonin)
- HSPG2 (heparan sulfate proteoglycan 2)
- ADAMTS6 (ADAM metallopeptidase with thrombospondin type 1 motif 6)
- PARP4 (poly(ADP-ribose) polymerase family member 4)
- PTPN13 (protein tyrosine phosphatase non-receptor type 13)
- CAPRIN2 (caprin family member 2)
- RAI14 (retinoic acid induced 14)
- CDC42BPA (CDC42 binding protein kinase alpha)
- FOXP1 (forkhead box P1)
- EFNA5 (ephrin A5)
- CD55 (CD55 molecule (Cromer blood group))
- NEK7 (NIMA related kinase 7)
- ST3GAL6 (ST3 beta-galactoside alpha-2,3-sialyltransferase 6)
- DOCK9 (dedicator of cytokinesis 9)
- PODXL (podocalyxin like)
- RAD51B (RAD51 paralog B)
- ETS1 (ETS proto-oncogene 1, transcription factor)
- ENO1 (enolase 1)
- IMMP2L (inner mitochondrial membrane peptidase subunit 2)
- RASAL2 (RAS protein activator like 2)
- MEF2A (myocyte enhancer factor 2A)
- CDK6 (cyclin dependent kinase 6)
- EPB41L1 (erythrocyte membrane protein band 4.1 like 1)
- AMOTL1 (angiomotin like 1)
- EZR (ezrin)
- BLCAP (BLCAP apoptosis inducing factor)
- CDH11 (cadherin 11)
- UTRN (utrophin)
- EGFR (epidermal growth factor receptor)
- RABGAP1L (RAB GTPase activating protein 1 like)
- MYO10 (myosin X)
- PLAT (plasminogen activator, tissue type)
- ANO1 (anoctamin 1)
- MCL1 (MCL1 apoptosis regulator, BCL2 family member)
- ZEB1 (zinc finger E-box binding homeobox 1)
- ARHGAP29 (Rho GTPase activating protein 29)
- GBE1 (1,4-alpha-glucan branching enzyme 1)
- UACA (uveal autoantigen with coiled-coil domains and ankyrin repeats)
- OSMR (oncostatin M receptor)
- TNS3 (tensin 3)
- PLEC (plectin)
- METTL15 (methyltransferase 15, mitochondrial 12S rRNA N4-cytidine)
- LMO7 (LIM domain 7)
- CLU (clusterin)
- EHF (ETS homologous factor)
- ASAP1 (ArfGAP with SH3 domain, ankyrin repeat and PH domain 1)
- EXOC4 (exocyst complex component 4)
- SLTM (SAFB like transcription modulator)
- TPM3 (tropomyosin 3)
- EXOC6B (exocyst complex component 6B)
- MPRIP (myosin phosphatase Rho interacting protein)
- NRIP1 (nuclear receptor interacting protein 1)
- TBC1D5 (TBC1 domain family member 5)
- DCBLD2 (discoidin, CUB and LCCL domain containing 2)
- NAB1 (NGFI-A binding protein 1)
- DOCK4 (dedicator of cytokinesis 4)
- FOXO1 (forkhead box O1)
- HMGA2 (high mobility group AT-hook 2)
- BCAR3 (BCAR3 adaptor protein, NSP family member)
- EMP1 (epithelial membrane protein 1)
- DOK5 (docking protein 5)
- LRRC8C (leucine rich repeat containing 8 VRAC subunit C)
- MBOAT2 (membrane bound glycerophospholipid O-acyltransferase 2)
- PTK2 (protein tyrosine kinase 2)

Decreased expression (100):
- GAPDH (glyceraldehyde-3-phosphate dehydrogenase)
- TPT1 (tumor protein, translationally-controlled 1)
- B2M (beta-2-microglobulin)
- PTMA (prothymosin alpha)
- TMSB10 (thymosin beta 10)
- RPS21 (ribosomal protein S21)
- HLA-B (major histocompatibility complex, class I, B)
- RPS6 (ribosomal protein S6)
- S100A10 (S100 calcium binding protein A10)
- MT2A (metallothionein 2A)
- RPS24 (ribosomal protein S24)
- RPLP1 (ribosomal protein lateral stalk subunit P1)
- HSPA5 (heat shock protein family A (Hsp70) member 5)
- RPLP2 (ribosomal protein lateral stalk subunit P2)
- GOLGA4 (golgin A4)
- TMSB4X (thymosin beta 4 X-linked)
- RPS13 (ribosomal protein S13)
- ARL6IP1 (ARL6 interacting reticulophagy regulator 1)
- SQSTM1 (sequestosome 1)
- RPS8 (ribosomal protein S8)
- RPL34 (ribosomal protein L34)
- MORF4L2 (mortality factor 4 like 2)
- SCD (stearoyl-CoA desaturase)
- RPL35A (ribosomal protein L35a)
- FTL (ferritin light chain)
- RPL11 (ribosomal protein L11)
- IFITM3 (interferon induced transmembrane protein 3)
- SPAG9 (sperm associated antigen 9)
- KDM3A (lysine demethylase 3A)
- KRT17 (keratin 17)
- RPS25 (ribosomal protein S25)
- SQLE (squalene epoxidase)
- RPS19 (ribosomal protein S19)
- ABTB2 (ankyrin repeat and BTB domain containing 2)
- ARFGEF2 (ARF guanine nucleotide exchange factor 2)
- S100A6 (S100 calcium binding protein A6)
- GNAS (GNAS complex locus)
- MT1X (metallothionein 1X)
- RPL37 (ribosomal protein L37)
- STC1 (stanniocalcin 1)
- RPL23 (ribosomal protein L23)
- RPS14 (ribosomal protein S14)
- RPL8 (ribosomal protein L8)
- UBC (ubiquitin C)
- EIF1 (eukaryotic translation initiation factor 1)
- RAP1B (RAP1B, member of RAS oncogene family)
- RPL31 (ribosomal protein L31)
- UBE2B (ubiquitin conjugating enzyme E2 B)
- RPL27A (ribosomal protein L27a)
- GARS1 (glycyl-tRNA synthetase 1)
- RPS27A (ribosomal protein S27a)
- RPL12 (ribosomal protein L12)
- RPS23 (ribosomal protein S23)
- RPS12 (ribosomal protein S12)
- ANKRD10 (ankyrin repeat domain 10)
- RPL19 (ribosomal protein L19)
- HM13 (histocompatibility minor 13)
- LMNA (lamin A/C)
- CSTB (cystatin B)
- ERO1A (endoplasmic reticulum oxidoreductase 1 alpha)
- RAB7A (RAB7A, member RAS oncogene family)
- NAV2 (neuron navigator 2)
- RPLP0 (ribosomal protein lateral stalk subunit P0)
- PSMA7 (proteasome 20S subunit alpha 7)
- RPL37A (ribosomal protein L37a)
- RPS3 (ribosomal protein S3)
- RABGEF1 (RAB guanine nucleotide exchange factor 1)
- RPL36A (ribosomal protein L36a)
- MDK (midkine)
- OGA (O-GlcNAcase)
- S100A11 (S100 calcium binding protein A11)
- SH3BGRL3 (SH3 domain binding glutamate rich protein like 3)
- NFATC2 (nuclear factor of activated T cells 2)
- CANX (calnexin)
- KLF6 (KLF transcription factor 6)
- B4GALT5 (beta-1,4-galactosyltransferase 5)
- FNDC3A (fibronectin type III domain containing 3A)
- VDAC1 (voltage dependent anion channel 1)
- HSP90B1 (heat shock protein 90 beta family member 1)
- STAU1 (staufen double-stranded RNA binding protein 1)
- S100A4 (S100 calcium binding protein A4)
- PPDPF (pancreatic progenitor cell differentiation and proliferation factor)
- MARCHF6 (membrane associated ring-CH-type finger 6)
- H1-0 (H1.0 linker histone)
- RPL30 (ribosomal protein L30)
- GNB1 (G protein subunit beta 1)
- RPS16 (ribosomal protein S16)
- RPL28 (ribosomal protein L28)
- FTH1 (ferritin heavy chain 1)
- NAP1L1 (nucleosome assembly protein 1 like 1)
- CAPZA1 (capping actin protein of muscle Z-line subunit alpha 1)
- TAF1D (TATA-box binding protein associated factor, RNA polymerase I subunit D)
- NDFIP1 (Nedd4 family interacting protein 1)
- RPS5 (ribosomal protein S5)
- ARF1 (ARF GTPase 1)
- RPL39 (ribosomal protein L39)
- HLA-A (major histocompatibility complex, class I, A)
- RPL26 (ribosomal protein L26)
- RPS4X (ribosomal protein S4 X-linked)
- P4HB (prolyl 4-hydroxylase subunit beta)

Set: Tirabrutinib_Hs 766T
Tirabrutinib perturbation in Hs 766T cell line (Tahoe Therapeutics)
